Organism: Homo sapiens
Source: Enrichr library LINCS L1000 Chem Pert
Set type: genes differentially expressed after treatment with a drug or compound
Resource: https://clue.io/

Up-regulated or higher (136):
CPE, H1-2, CLU, GPNMB, F2R, RBP1, STC1, NR4A2, IER3, MMP9, CDK5R1, CST7, GATAD1, FOLR1, TRIB2, ALPL, SCGB2A1, IL7R, ADH1B, MXRA7, TACC1, NQO2, GLUL, CLC, LAMP3,
PLAGL1, GUSBP3, GULP1, SLC26A2, EIF5A, ATP2C1, LBH, EPHX1, ASPN, SLC39A6, THY1, IDO1, ATF3, MME, SH3BP5, SCP2, PJA2, PLPBP, ASAH1, LHX2, IGFBP7, ALDH6A1, MT1M, CTSL, ALDH5A1,
SFRP4, RRAGD, ACKR3, PDK4, SLC1A4, HGF, CPM, CSRP2, TSPAN7, MCTP1, LDOC1, RAB11FIP1, RIOK3, COL11A1, TMSB15A, LTBP1, FOSB, CA4, EGR1, CELF2, SLC2A3, VEGFA, PACSIN3, GPM6B, CXCL8,
RPS6KA2, GADD45B, KYNU, TFPI2, MFAP2, BCAT1, NR4A1, PRSS21, TMEM14B, CXCL2, BACE2, PLS3, HEG1, DECR1, TNNC1, TWIST1, EPAS1, ID2, IFITM1, TMEM45A, RAB31, ITM2A, HMGN5, WIF1, SERPINF1,
GRB14, LOX, FOS, DDHD2, SHANK2, SDC2, YPEL5, CLIC2, PHKB, H2BC4, ANPEP, ENPP2, PPP1R16B, MFAP5, SELENOP, GPM6A, RIDA, MT1F, FBLN1, CTTN, DNAJC6, TEK, PROS1, TUBB2B, WSB1,
IDS, DEFA4, TUSC3, FGG, CCN2, LITAF, CCN1, MEF2C, MIR22HG, SAT1, ST6GALNAC2

Down-regulated or lower (67):
- ACTG2 (actin gamma 2, smooth muscle)
- AHNAK (AHNAK nucleoprotein)
- AKR1B10 (aldo-keto reductase family 1 member B10)
- ATP1B1 (ATPase Na+/K+ transporting subunit beta 1)
- ATP2A2 (ATPase sarcoplasmic/endoplasmic reticulum Ca2+ transporting 2)
- AURKA (aurora kinase A)
- CAB39 (calcium binding protein 39)
- CANT1 (calcium activated nucleotidase 1)
- CCNA2 (cyclin A2)
- CCNB2 (cyclin B2)
- CDC25A (cell division cycle 25A)
- CLTC (clathrin heavy chain)
- CSE1L (chromosome segregation 1 like)
- CSTF1 (cleavage stimulation factor subunit 1)
- CX3CR1 (C-X3-C motif chemokine receptor 1)
- DHRS2 (dehydrogenase/reductase 2)
- DKK1 (dickkopf Wnt signaling pathway inhibitor 1)
- DNAJB1 (DnaJ heat shock protein family (Hsp40) member B1)
- DNM1L (dynamin 1L)
- ERBB2 (erb-b2 receptor tyrosine kinase 2)
- FBL (fibrillarin rRNA 2'-O-methyltransferase)
- FCGBP (Fc gamma binding protein)
- GALE (UDP-galactose-4-epimerase)
- GLOD4 (glyoxalase domain containing 4)
- GPX2 (glutathione peroxidase 2)
- GRWD1 (glutamate rich WD repeat containing 1)
- HPGD (15-hydroxyprostaglandin dehydrogenase)
- ITGA6 (integrin subunit alpha 6)
- JCHAIN (joining chain of multimeric IgA and IgM)
- KAZN (kazrin, periplakin interacting protein)
- KEAP1 (kelch like ECH associated protein 1)
- KLK5 (kallikrein related peptidase 5)
- LASP1 (LIM and SH3 protein 1)
- LSM6 (LSM6 homolog, U6 small nuclear RNA and mRNA degradation associated)
- LTF (lactotransferrin)
- MELK (maternal embryonic leucine zipper kinase)
- MRPS2 (mitochondrial ribosomal protein S2)
- MRPS35 (mitochondrial ribosomal protein S35)
- MSL1 (MSL complex subunit 1)
- MYLK (myosin light chain kinase)
- NET1 (neuroepithelial cell transforming 1)
- NIPA2 (NIPA magnesium transporter 2)
- NOL11 (nucleolar protein 11)
- OAS1 (2'-5'-oligoadenylate synthetase 1)
- PCNA (proliferating cell nuclear antigen)
- PDZRN3 (PDZ domain containing ring finger 3)
- PIP4K2B (phosphatidylinositol-5-phosphate 4-kinase type 2 beta)
- PPP3CA (protein phosphatase 3 catalytic subunit alpha)
- SLC16A3 (solute carrier family 16 member 3)
- SPINK1 (serine peptidase inhibitor Kazal type 1)
- SRC (SRC proto-oncogene, non-receptor tyrosine kinase)
- STK10 (serine/threonine kinase 10)
- TCN1 (transcobalamin 1)
- TFF1 (trefoil factor 1)
- TIMM9 (translocase of inner mitochondrial membrane 9)
- TM4SF1 (transmembrane 4 L six family member 1)
- TMEM97 (transmembrane protein 97)
- TNFRSF1A (TNF receptor superfamily member 1A)
- TOMM70 (translocase of outer mitochondrial membrane 70)
- TOP2A (DNA topoisomerase II alpha)
- TOX3 (TOX high mobility group box family member 3)
- TSPAN8 (tetraspanin 8)
- UBE2C (ubiquitin conjugating enzyme E2 C)
- UBE2I (ubiquitin conjugating enzyme E2 I)
- VPS26A (VPS26 retromer complex component A)
- XBP1 (X-box binding protein 1)
- ZDHHC6 (zDHHC palmitoyltransferase 6)

Set: LJP005 HT29 24H-WZ-3105-3.33
